# LJP005 BT20 3H-GSK-1059615-3.33

Organism: Homo sapiens
Source: Enrichr library LINCS L1000 Chem Pert
Set type: genes differentially expressed after treatment with a drug or compound
Resource: https://clue.io/

Up-regulated or higher (31):
ABHD4, APOD, C1S, CBLB, CCL20, CDKN1B, CITED2, CSGALNACT1, CXCL5, DPP4, ERBB3, ESR1, GAS1, GNPTAB, IGFBP2, KHDC4, LGALS3, MAN1A1, NIBAN1, PLCB1, PMAIP1, SFRP1, SOD2, SPTBN1, TGFBR3,
TMX4, TNFRSF11B, TNFSF10, TSC22D3, VAV3, VCAN

Down-regulated or lower (18):
- DNAJB1 (DnaJ heat shock protein family (Hsp40) member B1)
- MAT2A (methionine adenosyltransferase 2A)
- MYH10 (myosin heavy chain 10)
- CDC42 (cell division cycle 42)
- TLR4 (toll like receptor 4)
- FOSL1 (FOS like 1, AP-1 transcription factor subunit)
- MCL1 (MCL1 apoptosis regulator, BCL2 family member)
- PNP (purine nucleoside phosphorylase)
- PHLDA1 (pleckstrin homology like domain family A member 1)
- ARHGEF2 (Rho/Rac guanine nucleotide exchange factor 2)
- DKK1 (dickkopf Wnt signaling pathway inhibitor 1)
- IER2 (immediate early response 2)
- DUSP4 (dual specificity phosphatase 4)
- PTPRO (protein tyrosine phosphatase receptor type O)
- EPHA2 (EPH receptor A2)
- GNAS (GNAS complex locus)
- ID1 (inhibitor of DNA binding 1)
- DHRS2 (dehydrogenase/reductase 2)
